Set: meptazinol-2906
Species: Homo sapiens
Database: Harmonizome dataset CMAP Signatures of Differentially Expressed Genes for Small Molecules
Set type: small molecule perturbation
Association: gene-small molecule associations by differential expression of gene following small molecule perturbation
Measurement: gene expression by microarray

Increased expression (100):
ABCA2, ABCB6, ACVR1B, ADA2, ANK3, AQP9, AREG, ATPAF2, AXIN1, B9D1, BAZ2A, CAMK4, CCN4, CD3D, CDC42EP4, CDCP1, CEP250, CFP, CLIP2, CNMD, COL7A1, CORO2B, CREB3L1, CXCR3, DHX34,
DZIP3, ELN, ENPP2, EPN2, FASLG, FBXL18, FCAR, FCMR, FDXR, FN1, GLE1, GNG4, GNPTAB, GPC3, GRK5, HNF1B, HPGD, IDH3G, IGHG1, IL24, INA, IQSEC1, ITGB5, ITPKA, KAT8,
KCNAB3, KCNE5, KIF1C, KIFC3, KLHL36, LTBP3, MAPK8IP2, MEAK7, MST1, MTCL1, MUC1, MYOZ3, N4BP2L2-IT2, NTRK2, OGFR, OR7E156P, PDE8B, PDK4, PEX11A, PLCD1, PLSCR3, PML, PPP4R4, PRELID3A, PTCRA,
RAB11FIP3, RAB6B, RDH5, RIBC2, RUNX1, SETBP1, SGCG, SIGLEC6, SIGLEC9, SLC12A8, SLC35D2, SMARCA4, SMC1A, SPINK2, TMEM158, TNFAIP1, TRAPPC14, TRD, TRMT44, TUBA3C, VNN2, YLPM1, ZNF154, ZNF574, ZNF771

Decreased expression (99):
- HEMK2 (HemK methyltransferase 2, ETF1 glutamine and histone H4 lysine)
- CDR2 (cerebellar degeneration related protein 2)
- FUT8 (fucosyltransferase 8)
- PARP12 (poly(ADP-ribose) polymerase family member 12)
- CD48 (CD48 molecule)
- NAGPA (N-acetylglucosamine-1-phosphodiester alpha-N-acetylglucosaminidase)
- ADGRA3 (adhesion G protein-coupled receptor A3)
- FOSL1 (FOS like 1, AP-1 transcription factor subunit)
- RIPK1 (receptor interacting serine/threonine kinase 1)
- CDC73 (cell division cycle 73)
- NT5M (5',3'-nucleotidase, mitochondrial)
- ADAM15 (ADAM metallopeptidase domain 15)
- INPP5E (inositol polyphosphate-5-phosphatase E)
- FKBP5 (FKBP prolyl isomerase 5)
- ZNF32 (zinc finger protein 32)
- HIRA (histone cell cycle regulator)
- PAFAH1B2 (platelet activating factor acetylhydrolase 1b catalytic subunit 2)
- IMPDH1 (inosine monophosphate dehydrogenase 1)
- ZKSCAN8 (zinc finger with KRAB and SCAN domains 8)
- MTNAP1 (mitochondrial nucleoid associated protein 1)
- CBX4 (chromobox 4)
- POLR2F (RNA polymerase II, I and III subunit F)
- GFOD2 (Gfo/Idh/MocA-like oxidoreductase domain containing 2)
- PLA2G15 (phospholipase A2 group XV)
- HSPA4L (heat shock protein family A (Hsp70) member 4 like)
- PPP4R3B (protein phosphatase 4 regulatory subunit 3B)
- SNAI1 (snail family transcriptional repressor 1)
- MAP3K2 (mitogen-activated protein kinase kinase kinase 2)
- CTPS2 (CTP synthase 2)
- PRR4 (proline rich 4)
- THAP10 (THAP domain containing 10)
- ENO3 (enolase 3)
- LSM14B (LSM family member 14B)
- KBTBD4 (kelch repeat and BTB domain containing 4)
- SCAMP4 (secretory carrier membrane protein 4)
- RPGR (retinitis pigmentosa GTPase regulator)
- PIGH (phosphatidylinositol glycan anchor biosynthesis class H)
- SIGIRR (single Ig and TIR domain containing)
- NFE2L3 (NFE2 like bZIP transcription factor 3)
- TEDC2 (tubulin epsilon and delta complex 2)
- HP1BP3 (heterochromatin protein 1 binding protein 3)
- ZNF675 (zinc finger protein 675)
- GEMIN8 (gem nuclear organelle associated protein 8)
- FAM50B (family with sequence similarity 50 member B)
- TRDMT1 (tRNA aspartic acid methyltransferase 1)
- TCTN2 (tectonic family member 2)
- LNPEP (leucyl and cystinyl aminopeptidase)
- MLC1 (modulator of VRAC current 1)
- NLK (nemo like kinase)
- SULT1A2 (sulfotransferase family 1A member 2)
- VCPIP1 (valosin containing protein interacting protein 1)
- STX1A (syntaxin 1A)
- PITX2 (paired like homeodomain 2)
- IFIT1 (interferon induced protein with tetratricopeptide repeats 1)
- CCRL2 (C-C motif chemokine receptor like 2)
- FAM53B (family with sequence similarity 53 member B)
- DNAL4 (dynein axonemal light chain 4)
- PIEZO1 (piezo type mechanosensitive ion channel component 1 (Er blood group))
- MCPH1 (microcephalin 1)
- RNF25 (ring finger protein 25)
- JADE3 (jade family PHD finger 3)
- SLC16A4 (solute carrier family 16 member 4)
- AOAH (acyloxyacyl hydrolase)
- PTPN4 (protein tyrosine phosphatase non-receptor type 4)
- GPR22 (G protein-coupled receptor 22)
- CILK1 (ciliogenesis associated kinase 1)
- MTHFD2L (methylenetetrahydrofolate dehydrogenase (NADP+ dependent) 2 like)
- VPS54 (VPS54 subunit of GARP complex)
- RSAD1 (radical S-adenosyl methionine domain containing 1)
- EML4 (EMAP like 4)
- TRPS1 (transcriptional repressor GATA binding 1)
- BPI (bactericidal permeability increasing protein)
- AKTIP (AKT interacting protein)
- PFKM (phosphofructokinase, muscle)
- ARMC7 (armadillo repeat containing 7)
- TLR6 (toll like receptor 6)
- VPS33A (VPS33A core subunit of CORVET and HOPS complexes)
- RABL6 (RAB, member RAS oncogene family like 6)
- LIN7A (lin-7 cell polarity scaffold A)
- ELAC1 (elaC ribonuclease Z 1)
- RNF122 (ring finger protein 122)
- THEM6 (thioesterase superfamily member 6)
- PGPEP1 (pyroglutamyl-peptidase I)
- SGMS1 (sphingomyelin synthase 1)
- ULBP2 (UL16 binding protein 2)
- TSSC4 (tumor suppressing subtransferable candidate 4)
- PARPBP (PARP1 binding protein)
- ZNF480 (zinc finger protein 480)
- DEF8 (differentially expressed in FDCP 8 homolog)
- ZNF155 (zinc finger protein 155)
- FZD2 (frizzled class receptor 2)
- SYCP2 (synaptonemal complex protein 2)
- MICAL3 (microtubule associated monooxygenase, calponin and LIM domain containing 3)
- PDLIM2 (PDZ and LIM domain 2)
- DGKG (diacylglycerol kinase gamma)
- DGAT1 (diacylglycerol O-acyltransferase 1)
- MX2 (MX dynamin like GTPase 2)
- MON1B (MON1 vesicular trafficking associated B)
- SPR (sepiapterin reductase)
